CRCGN011_HEPG2_24H:D22
Homo sapiens, Harmonizome dataset Carcinogenome Chemical Perturbation Carcinogenicity Signatures

trans-cinnamaldehyde 5.05 um perturbation at 24 h in HEPG2 (Carcinogenome)

Set type: small molecule perturbation
Association: gene-small molecule perturbation associations by differential expression of gene following small molecule perturbation
Measurement: gene expression by L1000 assay

Increased expression (24):
- GSTZ1 (glutathione S-transferase zeta 1)
- GPER1 (G protein-coupled estrogen receptor 1)
- MYLK (myosin light chain kinase)
- PEX11A (peroxisomal biogenesis factor 11 alpha)
- PNKP (polynucleotide kinase 3'-phosphatase)
- NUDT9 (nudix hydrolase 9)
- DYNLT3 (dynein light chain Tctex-type 3)
- CYCS (cytochrome c, somatic)
- ABHD6 (abhydrolase domain containing 6, acylglycerol lipase)
- TLR4 (toll like receptor 4)
- RXYLT1 (ribitol xylosyltransferase 1)
- FPGS (folylpolyglutamate synthase)
- CENPS-CORT (CENPS-CORT readthrough)
- GFOD1 (Gfo/Idh/MocA-like oxidoreductase domain containing 1)
- CHN1 (chimerin 1)
- STK10 (serine/threonine kinase 10)
- PLSCR3 (phospholipid scramblase 3)
- ADH5 (alcohol dehydrogenase 5 (class III), chi polypeptide)
- DNASE1L3 (deoxyribonuclease 1L3)
- ELP5 (elongator acetyltransferase complex subunit 5)
- SATB1 (SATB homeobox 1)
- NPY1R (neuropeptide Y receptor Y1)
- RRS1 (regulator of ribosome synthesis 1)
- IL18RAP (interleukin 18 receptor accessory protein)

Decreased expression (23):
- HSD17B11 (hydroxysteroid 17-beta dehydrogenase 11)
- ZDHHC6 (zDHHC palmitoyltransferase 6)
- FABP5 (fatty acid binding protein 5)
- CDKN1B (cyclin dependent kinase inhibitor 1B)
- IARS2 (isoleucyl-tRNA synthetase 2, mitochondrial)
- USP6NL (USP6 N-terminal like)
- GTPBP8 (GTP binding protein 8)
- PCNA (proliferating cell nuclear antigen)
- HMG20B (high mobility group 20B)
- GNAS (GNAS complex locus)
- OXA1L (OXA1L mitochondrial inner membrane insertase)
- DAGLA (diacylglycerol lipase alpha)
- PLEKHJ1 (pleckstrin homology domain containing J1)
- EIF5 (eukaryotic translation initiation factor 5)
- TUBA3C (tubulin alpha 3c)
- MTFR1 (mitochondrial fission regulator 1)
- RBM15B (RNA binding motif protein 15B)
- RPS8 (ribosomal protein S8)
- LOC128966601 (pyruvate dehydrogenase phosphatase regulatory subunit, mitochondrial-like)
- ITGB1BP1 (integrin subunit beta 1 binding protein 1)
- GRAMD1B (GRAM domain containing 1B)
- CCNH (cyclin H)
- RLIM (ring finger protein, LIM domain interacting)
